Organism: Homo sapiens
Source: Enrichr library LINCS L1000 Chem Pert
Set type: genes differentially expressed after treatment with a drug or compound
Resource: https://clue.io/

Up-regulated or higher (138):
- PAX8 (paired box 8)
- DSG1 (desmoglein 1)
- LOC644450
- AREG (amphiregulin)
- BCL7B (BAF chromatin remodeling complex subunit BCL7B)
- AKR1C2 (aldo-keto reductase family 1 member C2)
- PTGDR (prostaglandin D2 receptor)
- FNDC3B (fibronectin type III domain containing 3B)
- RPS6 (ribosomal protein S6)
- NFX1 (nuclear transcription factor, X-box binding 1)
- COPS7A (COP9 signalosome subunit 7A)
- EPOR (erythropoietin receptor)
- FBXL12 (F-box and leucine rich repeat protein 12)
- DHX8 (DEAH-box helicase 8)
- CDKN2A (cyclin dependent kinase inhibitor 2A)
- ZWINT (ZW10 interacting kinetochore protein)
- CA5BP1 (carbonic anhydrase 5B pseudogene 1)
- DAG1 (dystroglycan 1)
- LAMA3 (laminin subunit alpha 3)
- DNAJB1 (DnaJ heat shock protein family (Hsp40) member B1)
- H2AX (H2A.X variant histone)
- BUB1 (BUB1 mitotic checkpoint serine/threonine kinase)
- ENSA (endosulfine alpha)
- FAM234B (family with sequence similarity 234 member B)
- ARIH1 (ariadne RBR E3 ubiquitin protein ligase 1)
- CCL25 (C-C motif chemokine ligand 25)
- FSCN1 (fascin actin-bundling protein 1)
- GAD2 (glutamate decarboxylase 2)
- HAX1 (HCLS1 associated protein X-1)
- GNAT1 (G protein subunit alpha transducin 1)
- ACRV1 (acrosomal vesicle protein 1)
- FRS3 (fibroblast growth factor receptor substrate 3)
- CPED1 (cadherin like and PC-esterase domain containing 1)
- CBFA2T3 (CBFA2/RUNX1 partner transcriptional co-repressor 3)
- CRBN (cereblon)
- PCK2 (phosphoenolpyruvate carboxykinase 2, mitochondrial)
- RRP8 (ribosomal RNA processing 8)
- DCAF10 (DDB1 and CUL4 associated factor 10)
- TKFC (triokinase and FMN cyclase)
- ABRAXAS2 (abraxas 2, BRISC complex subunit)
- PYGO1 (pygopus family PHD finger 1)
- NPR2 (natriuretic peptide receptor 2)
- GTSE1 (G2 and S-phase expressed 1)
- GCFC2 (GC-rich sequence DNA-binding factor 2)
- KLHL21 (kelch like family member 21)
- APBA1 (amyloid beta precursor protein binding family A member 1)
- ESR1 (estrogen receptor 1)
- RBM15B (RNA binding motif protein 15B)
- LINC03124 (long independently transcribed non-coding RNA 3124)
- CYP2J2 (cytochrome P450 family 2 subfamily J member 2)
- CALM1 (calmodulin 1)
- C5 (complement C5)
- FOXO4 (forkhead box O4)
- CDC14A (cell division cycle 14A)
- ADH5 (alcohol dehydrogenase 5 (class III), chi polypeptide)
- APOE (apolipoprotein E)
- ANK2 (ankyrin 2)
- JUN (Jun proto-oncogene, AP-1 transcription factor subunit)
- NFKB2 (nuclear factor kappa B subunit 2)
- VWA7 (von Willebrand factor A domain containing 7)
- IL22RA1 (interleukin 22 receptor subunit alpha 1)
- HSD17B11 (hydroxysteroid 17-beta dehydrogenase 11)
- EPB41L1 (erythrocyte membrane protein band 4.1 like 1)
- TALDO1 (transaldolase 1)
- EFNB1 (ephrin B1)
- ATXN10 (ataxin 10)
- HTR3A (5-hydroxytryptamine receptor 3A)
- PDLIM1 (PDZ and LIM domain 1)
- TANC2 (tetratricopeptide repeat, ankyrin repeat and coiled-coil containing 2)
- TMEM39B (transmembrane protein 39B)
- CELSR3 (cadherin EGF LAG seven-pass G-type receptor 3)
- EDEM3 (ER degradation enhancing alpha-mannosidase like protein 3)
- HNF1A (HNF1 homeobox A)
- DARS1 (aspartyl-tRNA synthetase 1)
- KIF18B (kinesin family member 18B)
- DSE (dermatan sulfate epimerase)
- CDK10 (cyclin dependent kinase 10)
- DNAJC6 (DnaJ heat shock protein family (Hsp40) member C6)
- CSDE1 (cold shock domain containing E1)
- ANPEP (alanyl aminopeptidase, membrane)
- COLGALT2 (collagen beta(1-O)galactosyltransferase 2)
- MAP2K5 (mitogen-activated protein kinase kinase 5)
- MAP2K3 (mitogen-activated protein kinase kinase 3)
- HS2ST1 (heparan sulfate 2-O-sulfotransferase 1)
- LSM14A (LSM14A mRNA processing body assembly factor)
- APOA4 (apolipoprotein A4)
- EZH1 (enhancer of zeste 1 polycomb repressive complex 2 subunit)
- ALDH7A1 (aldehyde dehydrogenase 7 family member A1)
- ADCY2 (adenylate cyclase 2)
- ZWILCH (zwilch kinetochore protein)
- CCP110 (centriolar coiled-coil protein 110)
- SDHAF3 (succinate dehydrogenase complex assembly factor 3)
- REX1BD (required for excision 1-B domain containing)
- DENND2D (DENN domain containing 2D)
- NFIL3 (nuclear factor, interleukin 3 regulated)
- CEP72 (centrosomal protein 72)
- HNRNPA3 (heterogeneous nuclear ribonucleoprotein A3)
- ERBIN (erbb2 interacting protein)
- TPM1 (tropomyosin 1)
- CCDC25 (coiled-coil domain containing 25)
- DNMT3L (DNA methyltransferase 3 like)
- SLC14A2 (solute carrier family 14 member 2)
- PPP4C (protein phosphatase 4 catalytic subunit)
- COL8A2 (collagen type VIII alpha 2 chain)
- ADAMTS8 (ADAM metallopeptidase with thrombospondin type 1 motif 8)
- GDI2 (GDP dissociation inhibitor 2)
- FOXE1 (forkhead box E1)
- ECEL1 (endothelin converting enzyme like 1)
- HHEX (hematopoietically expressed homeobox)
- H2AZ2 (H2A.Z variant histone 2)
- RADX (RPA1 related single stranded DNA binding protein, X-linked)
- CHEK1 (checkpoint kinase 1)
- FAAP100 (FA core complex associated protein 100)
- CAPN10 (calpain 10)
- CFLAR (CASP8 and FADD like apoptosis regulator)
- CCDC87 (coiled-coil domain containing 87)
- PKP3 (plakophilin 3)
- GSTT1 (glutathione S-transferase theta 1)
- GRM4 (glutamate metabotropic receptor 4)
- FSTL3 (follistatin like 3)
- STXBP2 (syntaxin binding protein 2)
- CD300C (CD300c molecule)
- HBB (hemoglobin subunit beta)
- ADGRD2 (adhesion G protein-coupled receptor D2)
- ACTN2 (actinin alpha 2)
- CDKL1 (cyclin dependent kinase like 1)
- GADD45A (growth arrest and DNA damage inducible alpha)
- BRAP (BRCA1 associated protein)
- BIRC3 (baculoviral IAP repeat containing 3)
- TOR1AIP1 (torsin 1A interacting protein 1)
- H4C1 (H4 clustered histone 1)
- C6orf62 (chromosome 6 open reading frame 62)
- ETV6 (ETS variant transcription factor 6)
- CORIN (corin, serine peptidase)
- TIGAR (TP53 induced glycolysis regulatory phosphatase)
- HPX (hemopexin)
- TSC22D3 (TSC22 domain family member 3)
- DDX49 (DEAD-box helicase 49)

Down-regulated or lower (175):
CRK, MAPK9, GPR137, ARFGAP1, ARMC8, HLA-DRA, C14orf93, KCNK15, CCL5, ATP5MG, CDC42, SCAND1, CES3, ESRRA, PTPRB, APAF1, PIK3R3, GPATCH3, CNOT4, AMD1, TRAPPC6A, CACYBP, AURKA, CAPNS1, RECK,
ODR4, CD47, CACTIN, DBP, UBE2L6, ITIH4, NCK2, CDC14A, CTNNA1, PAFAH1B1, NNT, HMBS, HDLBP, CDKL5, C2CD2, CRYGB, GPATCH1, KCNJ13, CAMK2B, AUH, NGRN, ADAMTS7, CNIH1, ARHGEF12, ACTR5,
NIBAN1, FXYD3, ZNF79, HLTF, LAGE3, ALDH4A1, BCL6, CD84, ATP5MJ, EML3, FN1, PROS1, ATP8B4, ADRB2, BCAT1, BABAM2, ATP2A3, GTF3C2, SEC61A2, RPL39L, KCNJ14, C2orf72, ZC2HC1C, P4HA2, GPR161,
CR2, GYS1, NOTCH1, ANXA5, CYP1A2, ASB8, CCL18, DCAKD, DUSP3, ME2, KARS1, COX7C, NOLC1, ACSL5, FAM149A, EIF3G, PUS7L, AGRN, CDC25A, CENPC, FBXW4P1, FRAT2, RAB11B, CCDC144A, MAPKAPK2,
OXCT1, APOE, BEGAIN, MYL9, CLSPN, DEFB1, ACOT7, LYRM1, CPNE1, BAD, KIFBP, C2orf68, CCL17, YRDC, CYP1A1, BLCAP, CTSE, GABRR2, ATP9A, LSR, ACTB, MTFR1, HS6ST1, KRT32, DDX27,
EGFR, IQGAP1, TIMM17B, ZMYM2, LINC01565, CHD9, C19orf53, ATP2C1, SNTB2, CRISP3, ASB1, YKT6, VGLL4, PGRMC1, BDH2, CAPRIN1, CHIC2, TATDN2, F11R, ADCY1, EHMT1, HSD17B12, CDS2, HLA-DMA, FXYD7,
DAXX, NUP210, HLF, ODAD2, TENT4A, MOG, EHBP1, P2RY13, CYP2C9, GPR88, PRKACA, FBXO11, RLBP1, AP4S1, PMS2P5, ZNF10, DCTN3, CDC16, PLCB3, ANKRD36BP2, AKR1C1, BAZ2A, SMNDC1, TEK, DCAF15

Set: CPC006 VCAP 24H-tyrphostin ag 1478-56.78
